Gene list: perhexiline-5081
Species: Homo sapiens
Database: Harmonizome dataset CMAP Signatures of Differentially Expressed Genes for Small Molecules
Set type: small molecule perturbation
Association: gene-small molecule associations by differential expression of gene following small molecule perturbation
Measurement: gene expression by microarray

Increased expression (100):
- ACOT11 (acyl-CoA thioesterase 11)
- ADGRA2 (adhesion G protein-coupled receptor A2)
- AGXT (alanine--glyoxylate aminotransferase)
- ALOX5 (arachidonate 5-lipoxygenase)
- ATF7IP (activating transcription factor 7 interacting protein)
- ATN1 (atrophin 1)
- ATP10B (ATPase phospholipid transporting 10B (putative))
- ATP2B2 (ATPase plasma membrane Ca2+ transporting 2)
- C11orf16 (chromosome 11 open reading frame 16)
- CAMTA1 (calmodulin binding transcription activator 1)
- CASQ2 (calsequestrin 2)
- CCDC198 (coiled-coil domain containing 198)
- CCL18 (C-C motif chemokine ligand 18)
- CCL21 (C-C motif chemokine ligand 21)
- CCL23 (C-C motif chemokine ligand 23)
- CCR3 (C-C motif chemokine receptor 3)
- CD101 (CD101 molecule)
- CELA2B (chymotrypsin like elastase 2B)
- CHRNA4 (cholinergic receptor nicotinic alpha 4 subunit)
- CLEC4A (C-type lectin domain family 4 member A)
- COL3A1 (collagen type III alpha 1 chain)
- COL4A6 (collagen type IV alpha 6 chain)
- COMP (cartilage oligomeric matrix protein)
- CSHL1 (chorionic somatomammotropin hormone like 1)
- CXCR2 (C-X-C motif chemokine receptor 2)
- DBNDD1 (dysbindin domain containing 1)
- DDN (dendrin)
- DNAH7 (dynein axonemal heavy chain 7)
- DST (dystonin)
- EIF4G2 (eukaryotic translation initiation factor 4 gamma 2)
- FAM13C (family with sequence similarity 13 member C)
- FAM174B (family with sequence similarity 174 member B)
- FBXO21 (F-box protein 21)
- FBXO40 (F-box protein 40)
- FGF8 (fibroblast growth factor 8)
- GNG4 (G protein subunit gamma 4)
- GPR37L1 (G protein-coupled receptor 37 like 1)
- GUCA2A (guanylate cyclase activator 2A)
- HIVEP3 (HIVEP zinc finger 3)
- HNRNPH1 (heterogeneous nuclear ribonucleoprotein H1)
- HSPB6 (heat shock protein family B (small) member 6)
- IGKV3-20 (immunoglobulin kappa variable 3-20)
- IGLV4-60 (immunoglobulin lambda variable 4-60)
- IL1R1 (interleukin 1 receptor type 1)
- IL6 (interleukin 6)
- IRAG2 (inositol 1,4,5-triphosphate receptor associated 2)
- KCND3 (potassium voltage-gated channel subfamily D member 3)
- KCNS1 (potassium voltage-gated channel modifier subfamily S member 1)
- KCTD17 (potassium channel tetramerization domain containing 17)
- KMT2A (lysine methyltransferase 2A)
- KRT31 (keratin 31)
- LGALS4 (galectin 4)
- LILRB3 (leukocyte immunoglobulin like receptor B3)
- LINC02249 (long independently transcribed non-coding RNA 2249)
- LOC100131532 (uncharacterized LOC100131532)
- MAP2 (microtubule associated protein 2)
- MAPK10 (mitogen-activated protein kinase 10)
- MIR622 (microRNA 622)
- MME (membrane metalloendopeptidase)
- MMP13 (matrix metallopeptidase 13)
- MUC7 (mucin 7, secreted)
- MYOM1 (myomesin 1)
- NDRG2 (NDRG family member 2)
- NEK1 (NIMA related kinase 1)
- NOVA1 (NOVA alternative splicing regulator 1)
- NPIPB15 (nuclear pore complex interacting protein family member B15)
- NPPB (natriuretic peptide B)
- NPRL2 (NPR2 like, GATOR1 complex subunit)
- NR4A1 (nuclear receptor subfamily 4 group A member 1)
- OAS1 (2'-5'-oligoadenylate synthetase 1)
- PALM (paralemmin)
- PCK1 (phosphoenolpyruvate carboxykinase 1)
- PER1 (period circadian regulator 1)
- PIK3R3 (phosphoinositide-3-kinase regulatory subunit 3)
- PPARD (peroxisome proliferator activated receptor delta)
- PRKAG2 (protein kinase AMP-activated non-catalytic subunit gamma 2)
- PRSS50 (serine protease 50)
- PTEN (phosphatase and tensin homolog)
- PTPRB (protein tyrosine phosphatase receptor type B)
- PVT1 (Pvt1 oncogene)
- RSU1 (Ras suppressor protein 1)
- SEZ6L (seizure related 6 homolog like)
- SH3BP2 (SH3 domain binding protein 2)
- SLC17A7 (solute carrier family 17 member 7)
- SLC5A2 (solute carrier family 5 member 2)
- SMARCA1 (SNF2 related chromatin remodeling ATPase 1)
- SMG6 (SMG6 nonsense mediated mRNA decay factor)
- ST8SIA3 (ST8 alpha-N-acetyl-neuraminide alpha-2,8-sialyltransferase 3)
- STOM (stomatin)
- SYT17 (synaptotagmin 17)
- TOX3 (TOX high mobility group box family member 3)
- TP53I11 (tumor protein p53 inducible protein 11)
- TTC12 (tetratricopeptide repeat domain 12)
- TTC22 (tetratricopeptide repeat domain 22)
- UBA7 (ubiquitin like modifier activating enzyme 7)
- VGF (VGF nerve growth factor inducible)
- WHRN (whirlin)
- WT1 (WT1 transcription factor)
- ZBTB22 (zinc finger and BTB domain containing 22)
- ZC3H7B (zinc finger CCCH-type containing 7B)

Decreased expression (99):
- ABCA3 (ATP binding cassette subfamily A member 3)
- ADAM15 (ADAM metallopeptidase domain 15)
- ADGRF1 (adhesion G protein-coupled receptor F1)
- AKR1B1 (aldo-keto reductase family 1 member B)
- ANKRD36 (ankyrin repeat domain 36)
- ANOS1 (anosmin 1)
- ASH1L (ASH1 like histone lysine methyltransferase)
- ATAD5 (ATPase family AAA domain containing 5)
- BCORL1 (BCL6 corepressor like 1)
- BEX4 (brain expressed X-linked 4)
- BRAF (B-Raf proto-oncogene, serine/threonine kinase)
- C14orf93 (chromosome 14 open reading frame 93)
- C1orf105 (chromosome 1 open reading frame 105)
- CCDC68 (coiled-coil domain containing 68)
- CD82 (CD82 molecule)
- CIDEC (cell death inducing DFFA like effector c)
- CLDN15 (claudin 15)
- CLUHP3 (CLUH pseudogene 3)
- CPAP (centrosome assembly and centriole elongation protein)
- CPNE7 (copine 7)
- CRYBA2 (crystallin beta A2)
- CSF1R (colony stimulating factor 1 receptor)
- DNAJC28 (DnaJ heat shock protein family (Hsp40) member C28)
- EDIL3 (EGF like and discoidin domains 3)
- EFNA3 (ephrin A3)
- ENTPD7 (ectonucleoside triphosphate diphosphohydrolase 7)
- ETAA1 (ETAA1 activator of ATR kinase)
- FAT4 (FAT atypical cadherin 4)
- FGF23 (fibroblast growth factor 23)
- FZD3 (frizzled class receptor 3)
- GALNT14 (polypeptide N-acetylgalactosaminyltransferase 14)
- GAREM1 (GRB2 associated regulator of MAPK1 subtype 1)
- GDAP1 (ganglioside induced differentiation associated protein 1)
- GID4 (GID complex subunit 4 homolog)
- GLT8D2 (glycosyltransferase 8 domain containing 2)
- GMEB1 (glucocorticoid modulatory element binding protein 1)
- GMIP (GEM interacting protein)
- GPC3 (glypican 3)
- GTF2I (general transcription factor IIi)
- H3C8 (H3 clustered histone 8)
- HDAC5 (histone deacetylase 5)
- HOOK1 (hook microtubule tethering protein 1)
- HS1BP3 (HCLS1 binding protein 3)
- IRF9 (interferon regulatory factor 9)
- KLF13 (KLF transcription factor 13)
- KMT5A (lysine methyltransferase 5A)
- LRP3 (LDL receptor related protein 3)
- MAP3K2 (mitogen-activated protein kinase kinase kinase 2)
- MAPK12 (mitogen-activated protein kinase 12)
- MAST3 (microtubule associated serine/threonine kinase 3)
- MCC (MCC regulator of Wnt signaling pathway)
- MFSD12 (major facilitator superfamily domain containing 12)
- MGAT4A (alpha-1,3-mannosyl-glycoprotein 4-beta-N-acetylglucosaminyltransferase A)
- MRM1 (mitochondrial rRNA methyltransferase 1)
- NCS1 (neuronal calcium sensor 1)
- NOD1 (nucleotide binding oligomerization domain containing 1)
- OSMR (oncostatin M receptor)
- PARD6A (par-6 family cell polarity regulator alpha)
- PARPBP (PARP1 binding protein)
- PCYT2 (phosphate cytidylyltransferase 2, ethanolamine)
- PLCD1 (phospholipase C delta 1)
- PRICKLE3 (prickle planar cell polarity protein 3)
- PRSS53 (serine protease 53)
- REM1 (RRAD and GEM like GTPase 1)
- RFTN1 (raftlin, lipid raft linker 1)
- RMND1 (required for meiotic nuclear division 1 homolog)
- RNF19A (ring finger protein 19A, RBR E3 ubiquitin protein ligase)
- RUSC2 (RUN and SH3 domain containing 2)
- SCG2 (secretogranin II)
- SGTA (small glutamine rich tetratricopeptide repeat co-chaperone alpha)
- SLC9A2 (solute carrier family 9 member A2)
- SMPD2 (sphingomyelin phosphodiesterase 2)
- SPEG (striated muscle enriched protein kinase)
- SPTBN2 (spectrin beta, non-erythrocytic 2)
- SSBP3 (single stranded DNA binding protein 3)
- TAF15 (TATA-box binding protein associated factor 15)
- TDRKH (tudor and KH domain containing)
- TESK1 (testis associated actin remodelling kinase 1)
- TINF2 (TERF1 interacting nuclear factor 2)
- TMEM131L (transmembrane 131 like)
- TMEM212 (transmembrane protein 212)
- TRAF2 (TNF receptor associated factor 2)
- USP18 (ubiquitin specific peptidase 18)
- USP5 (ubiquitin specific peptidase 5)
- VPS35L (VPS35 endosomal protein sorting factor like)
- VPS37A (VPS37A subunit of ESCRT-I)
- WDR37 (WD repeat domain 37)
- ZBTB48 (zinc finger and BTB domain containing 48)
- ZBTB6 (zinc finger and BTB domain containing 6)
- ZDHHC11 (zDHHC palmitoyltransferase 11)
- ZNF137P (zinc finger protein 137, pseudogene)
- ZNF215 (zinc finger protein 215)
- ZNF324 (zinc finger protein 324)
- ZNF34 (zinc finger protein 34)
- ZNF675 (zinc finger protein 675)
- ZNF767P (zinc finger family member 767, pseudogene)
- ZNF768 (zinc finger protein 768)
- ZSCAN2 (zinc finger and SCAN domain containing 2)
- ZXDC (ZXD family zinc finger C)
